C-Jun Nh2-Terminal Sufficient Adenosquamous GSE100581 1
Mus musculus, Enrichr library RNAseq Automatic GEO Signatures Mouse

Study: GSE100581
Set type: genes differentially expressed between conditions of a GEO RNA-seq study

Up-regulated or higher (250):
Nopchap1, Sipa1l3, Gm20796, Eif2ak1, Tbpl1, Hspe1, Cmss1, Rassf6, Eeig2, Rpf2, Rubcnl, Pcsk6, Pax3, Btnl7-ps, Ints1, Snx8, Tpst2, Ccdc7b, Klhl2, Clpp, Slc48a1, Igf1r, Dmpk, Mdh2, Soat1,
Zscan4f, Wdr31, Med22, Tmem209, Sptbn2, Adcy3, Ipo13, Nln, GM9864, Acat1, Tjap1, Gcn1, Aldh1a7, Micu1, Sbsn, Dtwd1, Bcar3, B4galnt3, Helq, Fam216a, Itpripl1, Gm17132, Acaa2, Rab31, Tyw1,
Rplp0, Wdr46, Elf4, Arl14ep, Slc44a2, Tspan4, Tnni2, Rbpj, Gk, Hip1, Emp2, Sprr2a1, Eomes, Psca, Zfp988, Dmrta2, Tsen2, Isl2, Gpr137b, Gltp, Polr1d, Tulp4, Zfhx3, Adgrl1, Vmn2r-ps54,
Steap2, Cdkn2a, Gc, Cstf1, Ckap2, Hspd1, Gfer, Naa25, Chchd4, Lipg, Sema3c, Six1, Tmem237, Nol6, Mmp11, Ddah1, Prl2c3, Phgdh, Apoo, Gm14137, Sprr2a2, Prl2c2, 2310022B05Rik, Tsnax, Usp27x,
Abhd8, Thbd, Lrpprc, Cad, Igf2bp1, Wdr36, Chst7, Adissp, Cpeb2, Sgk2, Crlf3, Upk3bl, Serpina9, Hspbap1, Zmat3, D5Ertd579e, Rasa3, Bid, Clcn5, Klra14-ps, Nmt2, Ggta1, Pcdh7, Phospho1, Dhx37,
Ptcd3, Tigar, Plekho2, Pttg1, Tbc1d15, Pmpca, St3gal2, Prkar2b, Chchd6, Peak1, Adi1, Asap1, Msln, Pdzd4, Fzd9, Podnl1, Gpn3, Igf2bp2, Rai14, Cep43, Limk2, Txnl4a, Eps8, Cops2, Phldb2,
Adk, Get4, Steap1, Znhit6, Abcc1, Eid1, Tspan5, Necab2, Aldh3a1, Fndc3c1, Dlk2, Otx1, Sema3e, Cops7b, mt-Nd3, Prl2c5, Wnt10a, Ncoa4-ps, Rnf24, Plxna1, Got1, Gm12663, Slc25a12, Sart3, Rrn3,
Dbf4, Nop2, Ston1, Plcxd2, Timp2, Lama5, Rab3gap1, Ppp3ca, Mink1, Ndrg3, Carnmt1, Prkch, Aprt, Chka, Gchfr, Cmah, Pptc7, Gsn, GM17615, Nr2f2, Cacybp, Pdcd11, Aqp8, Klra6, Prep,
Eno3, Ube2k, Tmpo, Mepce, Msh6, Mak16, Irs2, Dlx1, Axl, Ulbp1, Ppp1cc, Klhl5, Cpe, Gemin4, Knstrn, Fst, Lin28b, Gm14434, Rev1, Plscr2, Noct, Pi4ka, B4galnt4, Abhd17c, Hmga2,
Ptgs1, Selenoi, Rbm38, Hspa9, Tmem72, Hnrnpdl, Afg2a, Fgfbp1, Aldh3b2, Cnfn, Hk2, Syne3, Prrx2, Slc38a6, Hapln4, Idh3a, Gvin-ps3, Nxpe3, Cd59b, Klra4, Gvin1, Fmnl1, Zfpm2, Pcsk4, GM10040

Down-regulated or lower (250):
Sec14l4, Cldn10, Sptlc3, Basp1, Wnk2, BC064078, Lyz2, Pthlh, Lcp1, Adgrg1, Filip1, Sidt1, Art2a, P2rx2, Npas2, Vtcn1, Spaca1, Spock2, C1qc, Dpysl5, Msr1, Ctss, Clic6, Plb1, Scara3,
Myh11, Rnf125, Dusp22, Bhlhe40, Elf5, Col14a1, Slc28a3, Rnf130, G0s2, Slc5a7, Prkaa2, Ncoa4, Irf6, Lrrn2, Amer2, Rbm24, Fcgr3, Pycard, Trpc6, Kazn, Fgg, Pak1, GM20425, Plaat1, Lilrb4b,
Gna14, Pcbd1, St8sia2, Ptn, Map10, Ak3, Gm16485, Cd82, Dock2, Gm3488, Tnfsf10, Tspan1, Fcgr1, Sox6, Gm8206, Trf, Dcdc2a, Pgcka1, Kit, Trpv6, Chst8, Rgs1, Coxfa4l3, Grik3, Trbc2,
Gm3667, Grk3, Iqgap2, Aard, Tap2, Sox10, Cxcl15, Vstm4, Cldn1, Faim2, Ndfip1, Cxcl14, Cd163, Clu, Tyrobp, Trib1, Mmp12, Tox3, Camk2n1, Mcam, Epha3, Adgre1, Col28a1, Fxyd2, Rasgef1c,
Hhipl2, Ffar4, Actn1, Itgam, Heg1, Cyp2d22, Sprr1a, Hoxc10, Krt23, Asxl3, Sorbs3, Dcaf12l1, Tm4sf1, Tmem200c, Pramel13, Efhd2, Ikzf1, Tenm2, Hcls1, Cdc14a, Ubxn10, Amtn, Csn3, Ccbe1, Deptor,
Mims2, Laptm5, Gm3739, Lilrb4a, Litaf, Plekhb1, C1qtnf1, Trp53i11, Rhov, Clec7a, Maob, Lgr6, Tcaf2, As3mt, Tmem278, Itgax, Nfe2l3, Kctd12, Rab3d, Zcchc12, Ucp2, Mpeg1, Arhgef6, Anpep, Adamts3,
Tnfrsf14, Stk38l, Pgr, Alcam, Clca3a2, Cdh10, Gucy1b1, Foxi1, Mansc1, Cxcl13, Tspyl5, Rtn1, Ehhadh, Dennd11, Sh3bp2, Scnn1a, Tnf, Il17b, Tspan13, Heph, L1td1, Bik, Wfdc17, Arhgef26, Serping1,
Hc, Clec4d, C1qa, Tcim, Id4, Prr36, Slc9a1, Spsb1, Flrt3, Cyp2r1, Ccdc8, Chrdl2, Rps4l, Icmt, Krt19, Papss1, Phactr1, Bricd5, C1qb, Nrip1, C2cd4b, Cmklr2, Tceal3, Tfap2c, Tspan12,
Sema6d, Timd2, Fbp1, Chrm3, Slc12a2, Slc13a2, Ctr9, Irx4, Gpd1l, Notch4, Kctd4, Tac1, Nectin4, Mtss1, Trim46, Stat5a, Apoe, Clmn, Bhlhe41, Stard8, Slfn5, Csf2rb, Lrrc4, Cd52, Cdh1,
Acvrl1, Jun, Pla2g7, Stat3, Reg3g, Ccl6, Dsg2, S100a1, Pde7b, Ubd, Batf, Vill, Nup62cl, Snorc, Fgr, Wfdc18, Fgf1, Spi1, Tnfrsf11a, Chpt1, Igfals, St6galnac2, Clec4n, Elmo1, Pygl
